Set: LJP005 HEPG2 24H-NVP-AUY922-3.33
Species: Homo sapiens
Database: Enrichr library LINCS L1000 Chem Pert
Set type: genes differentially expressed after treatment with a drug or compound
Resource: https://clue.io/

Up-regulated or higher (64):
- ADAM28 (ADAM metallopeptidase domain 28)
- AIM2 (absent in melanoma 2)
- ATP1B1 (ATPase Na+/K+ transporting subunit beta 1)
- AUTS2 (activator of transcription and developmental regulator AUTS2)
- BAG3 (BAG cochaperone 3)
- BANK1 (B cell scaffold protein with ankyrin repeats 1)
- BBX (BBX high mobility group box domain containing)
- BNIP3L (BCL2 interacting protein 3 like)
- C1orf115 (chromosome 1 open reading frame 115)
- CCDC69 (coiled-coil domain containing 69)
- CD52 (CD52 molecule)
- CD59 (CD59 molecule (CD59 blood group))
- CLSTN1 (calsyntenin 1)
- CLU (clusterin)
- COQ8A (coenzyme Q8A)
- CPB1 (carboxypeptidase B1)
- CYTH1 (cytohesin 1)
- DUSP14 (dual specificity phosphatase 14)
- EPHX1 (epoxide hydrolase 1)
- F2RL1 (F2R like trypsin receptor 1)
- FOXJ3 (forkhead box J3)
- GLG1 (golgi glycoprotein 1)
- GLUL (glutamate-ammonia ligase)
- GM2A (ganglioside GM2 activator)
- HECA (HECA ribonucleoprotein granule regulator)
- HLA-DQA1 (major histocompatibility complex, class II, DQ alpha 1)
- HSPA1A (heat shock protein family A (Hsp70) member 1A)
- HSPA2 (heat shock protein family A (Hsp70) member 2)
- IGF2BP3 (insulin like growth factor 2 mRNA binding protein 3)
- IGLL1 (immunoglobulin lambda like polypeptide 1)
- LBH (LBH regulator of Wnt signaling pathway)
- MKRN1 (makorin ring finger protein 1)
- MMP12 (matrix metallopeptidase 12)
- MS4A1 (membrane spanning 4-domains A1)
- MYO10 (myosin X)
- NR3C1 (nuclear receptor subfamily 3 group C member 1)
- NRIP1 (nuclear receptor interacting protein 1)
- P4HA1 (prolyl 4-hydroxylase subunit alpha 1)
- P4HA2 (prolyl 4-hydroxylase subunit alpha 2)
- PIK3R1 (phosphoinositide-3-kinase regulatory subunit 1)
- PRKAR2B (protein kinase cAMP-dependent type II regulatory subunit beta)
- QARS
- RYBP (RING1 and YY1 binding protein)
- SELENBP1 (selenium binding protein 1)
- SLC25A36 (solute carrier family 25 member 36)
- SLIT2 (slit guidance ligand 2)
- SPOCK1 (SPARC (osteonectin), cwcv and kazal like domains proteoglycan 1)
- ST13 (ST13 Hsp70 interacting protein)
- STEAP1 (STEAP family member 1)
- STK17B (serine/threonine kinase 17b)
- TBC1D4 (TBC1 domain family member 4)
- TMC5 (transmembrane channel like 5)
- TTC3 (tetratricopeptide repeat domain 3)
- TUFT1 (tuftelin 1)
- TXNIP (thioredoxin interacting protein)
- UBXN7 (UBX domain protein 7)
- UGCG (UDP-glucose ceramide glucosyltransferase)
- UGDH (UDP-glucose 6-dehydrogenase)
- USP33 (ubiquitin specific peptidase 33)
- VOPP1 (VOPP1 WW domain binding protein)
- WIF1 (Wnt inhibitory factor 1)
- XIST (X inactive specific transcript)
- ZDHHC7 (zDHHC palmitoyltransferase 7)
- ZNF394 (zinc finger protein 394)

Down-regulated or lower (88):
ABLIM1, AGT, AKAP12, AMDHD2, ASCC3, BAZ1A, BBOX1, BCCIP, C3, CCND1, CD24, CHMP4A, CKLF, CNN3, COA3, COA4, CRIP1, CXCL14, DERA, DESI1, DHRS2, DUSP6, EMG1, ERGIC2, FABP5,
FAM216A, FOLR1, FRZB, GALE, GATM, GLS, GNAS, GPX1, HNMT, ICAM1, IER3, IPO4, ISG15, ITGAE, LGALS1, LGALS3, LIF, LOC100505650, LUM, MPZL2, MRPL12, MRPL57, MRPS16, MSLN, MTRR,
NEFL, NME1, ORMDL2, OXLD1, PFKP, PHLDA1, PIN1, PLAAT3, PLIN2, PLS3, POLR2I, PPP2R3C, PREB, RAP1GDS1, RECQL, RNASEH2A, RNF128, RXYLT1, SERPINA1, SERPINE1, SLC25A11, SLC37A4, SLC38A1, SLC39A4, SLC5A6,
TAF10, TCFL5, TFPI2, THBS1, THTPA, TIMM8B, TIMM9, TLCD3A, TMEM223, TNFRSF12A, VCAN, ZMYND11, ZNF593
